Organism: Homo sapiens
Source: Harmonizome dataset CMAP Signatures of Differentially Expressed Genes for Small Molecules
Set type: small molecule perturbation
Association: gene-small molecule associations by differential expression of gene following small molecule perturbation
Measurement: gene expression by microarray

Increased expression (97):
GPR27, KLRF1, MMP3, ZNF710, PCDHGB5, PHC3, LTBP4, SLC6A8, NOVA2, NPY, IL1RN, PLCD1, STX7, QTMAN, ALS2CL, WDR62, NOS1, MR1, GNAQ, MAP4, LOC57399, PIK3C2G, KRIT1, SNTA1, URB1,
COL9A3, APBA2, UTP25, PAK4, SLC8B1, RPL23AP32, NEFM, CAMK2G, C22orf46P, JHY, DEFA4, PRB1, PLVAP, RRP12, SRC, FGA, OMD, SPOCK2, MAP2K5, ZNF34, CFAP45, ITPKA, PPP1R9A, OCA2, MAX,
POU1F1, H3C11, CCDC71, CYP2W1, TMEM242, CLBA1, NEFL, TRIO, NHERF2, HTR1F, ZNF609, PSD4, PRR4, S100A8, IRF4, H4C4, GLG1, LINC00597, PPIL2, PLK3, ARHGEF1, ZNF277, CYP2A6, RAB3A, PPP1R14D,
KIAA0319, WDR91, AVIL, ITIH2, STOML1, OSMR, IKZF1, KCTD20, GPER1, IGHMBP2, KRT12, HMG20B, PPP1R37, ALDH1L1, HLA-DOA, TBXA2R, MRAS, OSBP2, HOXA10, PTPN7, ARHGDIB, DGCR5

Decreased expression (98):
AIDA, ANKZF1, AP4M1, ARID3B, ASAP1, BCAS1, BCL11B, BIRC7, BMAL2, BRIP1, BTD, C8ORF60, CAMKMT, CAPG, CBR4, CCNO, CDON, CIDEC, CORT, CRLF1, CYP26A1, DAPP1, DCAF17, DDX54, DNM1,
DOC2A, DSN1, EMID1, EMSY, ENTPD7, EPB41L5, ETAA1, FBXO31, FOXRED2, GLI3, GNG4, H1-4, H2AC14, H4C1, HIRA, HMGB3P1, HMOX1, HOXC10, KCNS1, KLHL25, KPNA4, LENEP, LOXL3, MBTPS2, MNS1,
MRNIP, NIPAL2, NOCT, OSGEPL1, PAFAH1B2, PCDHB3, PCSK7, PER3, PHACTR4, PUS7L, QTRT1, RASA2, RINT1, RNF126P1, RNF141, RNF170, RPAP2, RPL10L, SAMHD1, SCYL2, SGPP1, SKA1, SMPD2, SMPDL3B, SP140L,
SPAG4, SPINK5, SULT2B1, SUV39H2, SYCP2, SYNC, SYTL2, TCHH, TET3, TMC7, TMEM230, TNKS2, TRAIP, TRMT13, TRMT9B, TTC33, VCPIP1, WDR19, XRCC3, ZDHHC11, ZNF611, ZNF747, ZNF862

Gene set: remoxipride-6503
